Organism: Homo sapiens
Source: Enrichr library Sciplex Drug Perturbation Signatures 2025
Set type: genes differentially expressed after treatment with a drug or compound
Resource: https://jaspar.elixir.no/

Up-regulated or higher (499):
AAK1, AAMDC, ABHD3, ACSL3, ACSL4, ACVR1, ACVR1B, ACYP2, ADGRB3, ADIPOR2, AFF1, AFF4, AFG2A, AGL, AGO3, AGPAT4, AHI1, AHNAK, AMBRA1, AMOTL1, ANK3, ANKRD13A, ANKS1A, ANO10, ANTXR2,
AP1S2, AP2A1, APLP2, ARFIP1, ARHGAP18, ARHGAP28, ARHGAP6, ARHGAP9, ARHGEF12, ARID4B, ARID5B, ARL15, ARL8B, ARMC9, ARRB1, ASCC2, ASPH, ATG2A, ATG5, ATG7, ATOSA, ATP1B3, ATP6V0A1, ATP6V0A2, ATP6V0D1,
ATXN1, B4GALT1, BACH2, BBS9, BCAS3, BICD1, BIN3, BMP2K, BMPR2, BORCS5, BTAF1, C1D, CALU, CAMK2G, CAMKMT, CAMSAP2, CAP1, CAPZA2, CAPZB, CASK, CASTOR2, CCDC126, CCND3, CCSER2, CD164,
CD44, CD59, CDC14A, CDC42BPA, CDC42BPB, CDCP1, CDK19, CELF2, CEP162, CFAP161, CFAP299, CHORDC1, CHST11, CLCN5, CLEC16A, CLIP2, CLTA, CLTCL1, CMBL, CNNM2, COG5, COL1A1, COL26A1, COQ4, COX6A1,
CPEB4, CPPED1, CRADD, CREB3L2, CREG1, CSPP1, CTSB, DAPK3, DCAF10, DCTN1, DDB1, DENND4A, DIPK1A, DLG1, DLGAP3, DMD, DMXL2, DNAJC1, DNM1, DNM3, DOCK4, DOCK9, ECE1, EDEM3, EEIG2,
EIF3H, EIPR1, ELAPOR2, ELL2, EML6, EPB41, EPHB6, EPPK1, ERI1, ERN1, EVI5, EXOC3L2, EXOC6, EXOC6B, EXT1, EZH1, F11R, FAM135A, FAM184A, FAM222B, FARS2, FBXL18, FBXL20, FBXW7, FDXR,
FILIP1L, FKBP14, FLNA, FN1, FOXO3, FRMD8, FRYL, FTH1, FXR1, GAB2, GALM, GALNT6, GALNTL6, GAPDH, GATAD2B, GCC2, GFM2, GFOD1, GIPC1, GIPR, GLS2, GMPR, GOLM2, GRB2, GRK5,
GRN, GSN, GULP1, GYPE, H1-2, H2BC15, H4C8, HDAC5, HDHD3, HERC1, HERC4, HIBCH, HIP1, HIVEP3, HM13, HOMER1, HOMER2, HS2ST1, HYCC1, IER3, IL23R, IL6ST, IQGAP1, IQGAP2, IQUB,
ITGAV, ITPR1, ITPR2, JARID2, KATNIP, KCNC3, KCTD13, KDM1B, KDM2A, KDM5B, KIAA1958, KIF13B, KIF1B, KIF3A, KIFAP3, KLC1, KLC4, KLHL24, KLHL7, KRT18, KRT19, KRT8, KYAT1, LAMP2, LAPTM4B,
LCLAT1, LCMT1, LGALS1, LGR4, LLGL2, LPAR5, LPCAT3, LSG1, MACF1, MACO1, MAGI3, MAN1A1, MAN1A2, MAP4K3, MAPK1, MARK3, MARK4, MCU, MEF2C, MEGF8, MEGF9, MFAP1, MFGE8, MFSD11, MFSD12,
MIA3, MICAL2, MIMS2, MINDY3, MITF, MMAB, MPP2, MPZL1, MYCBP2, MYH9, MYLIP, MYO18B, MYO1D, MYO1F, MYO9B, NAF1, NANS, NDE1, NEK1, NES, NFE2L1, NFE2L2, NLK, NME7, NOSTRIN,
NPL, NQO2, NR6A1, NSMCE2, NSUN6, NUCB1, NUMB, NVL, OAZ1, OSBPL6, OSBPL8, OSBPL9, OXNAD1, PARD3, PBX3, PGPEP1, PHF21A, PHTF2, PIBF1, PICALM, PIK3C2A, PIK3C3, PIK3R1, PIKFYVE, PIP4K2A,
PKM, PLAT, PLD3, PLEKHB2, PLIN3, POLK, POLR2L, POU2F1, PPARD, PPCDC, PPFIA1, PPM1E, PPM1H, PPME1, PPP1R10, PPP1R21, PPP2R5E, PPP3CA, PRIM2, PRKCA, PRKCSH, PRKN, PRPF40B, PSMB1, PSMD1,
PTEN, PTK2B, PTPRJ, QTMAN, R3HCC1L, RAB28, RAB8B, RABGAP1, RABGAP1L, RAD51B, RAD9A, RAI14, RALA, RALGAPB, RANBP10, RAP1A, RAPGEF2, RARS1, RASSF3, RB1CC1, RBFOX2, RBM20, REL, RELN, RERE,
RETREG3, RFX2, RNF138, RNF168, ROBO2, RPL18, RPL37A, RPL38, RPLP0, RPLP1, RPS10, RPS6KA5, RPS6KC1, RSBN1, RSPH3, RSRP1, RSU1, RTF1, RTN4, RTTN, RUNX1, RYR1, SAMD8, SAMSN1, SAMTOR,
SCAND3, SCAP, SELENOF, SEPTIN6, SERP1, SERTAD2, SESN1, SESN3, SFMBT2, SFTPA2, SIK2, SIPA1L1, SIPA1L3, SIRAL2, SLC20A1, SLC25A23, SLC25A25, SLC35B4, SLC35D4, SLC7A8, SLCO2B1, SMIM8, SND1, SNX24, SNX29,
SNX9, SORBS1, SORCS1, SORT1, SOX6, SPATA17, SPTAN1, SPTBN1, SRGAP2, SRGAP2C, SRPK2, SSBP2, ST3GAL2, ST6GAL1, STAM, STAT1, STIM2, STK17B, STK38, STK4, STX5, STX6, STXBP4, SUCO, SUGCT,
SWI5, SYAP1, SYNGAP1, SYP, TACC1, TANGO2, TAOK3, TBC1D5, TEAD1, TENM1, TESK2, TEX2, TFDP2, THRB, TIMP1, TMEM108, TMEM135, TMEM164, TMEM38A, TMOD1, TMTC2, TNFRSF10B, TNIK, TNRC6B, TOM1L2,
TOP6BL, TOR1AIP2, TPCN1, TRAPPC9, TRPS1, TSG101, TSPAN5, TUT4, TXK, TXNDC12, TXNRD1, TYW1B, UBE2D2, UBE2H, UBE2O, UBE3D, UBL4A, UBP1, UBR3, UBR5, UBXN7, ULK4, UNC13B, USP49, USP54,
USP8, USP9X, VCL, VGF, VIM, VMP1, VPS13B, VPS41, VPS53, VTI1A, WDFY2, WDPCP, WDR27, WHRN, XPO6, XPR1, YIPF4, YPEL1, ZBTB46, ZCCHC7, ZFAND6, ZNF627, ZSWIM6, ZSWIM8

Down-regulated or lower (499):
ABCC4, ABL1, ACACA, ACBD6, ACSS2, ACTN4, ACTR3C, ADAMTS3, ADGRV1, ADNP, AGPAT3, AIG1, AK1, AKAP11, AKAP9, ALDH1A2, ANGPT1, ANK1, ANKRD11, ANKRD17, ANP32A, ANP32B, AP2B1, APOC1, ARHGAP11B,
ARHGAP24, ARID1A, ARID1B, ARID2, ASH1L, ATAD2, ATAD5, ATF5, ATF7IP2, ATG10, ATP11A, ATP11C, ATP13A3, ATXN7L1, BAZ1A, BAZ2B, BCAT1, BCOR, BCR, BDP1, BICRAL, BLTP3A, BPTF, BRAF, BRCA1,
BRD4, CALN1, CALR, CANX, CAPZA1, CARD11, CBFA2T3, CCAR1, CD55, CDC27, CDK12, CDK6, CDKAL1, CENPF, CENPK, CEP350, CEP85L, CERT1, CFH, CFLAR, CHD4, CHPT1, CLASP1, CLIC1, CLINT1,
CMC4, CMTM4, CNKSR3, CNOT10, CNST, CNTNAP2, COASY, COMT, CPED1, CR1L, CREBBP, CSE1L, CTBP2, CTCF, CTSC, CTSD, CUX1, DARS1, DCTN4, DDX17, DDX46, DDX6, DEK, DENND5A, DHDDS,
DIAPH1, DIP2B, DNAJC11, DNAJC2, DNM2, DNMT1, DOCK8, DSG2, DYRK1A, E2F3, ECPAS, EEF1D, EFTUD2, EIF3A, EIF4B, EIF4G1, EIF4G2, ELOF1, ELOVL5, ELOVL6, ENO1, ENOSF1, ENSA, EPC2, EPS15,
ERBIN, ESRRB, ESYT1, ESYT2, ETNK1, EXOC4, FAM13A, FAM13B, FAM168B, FAM171A1, FAM178B, FANCA, FANCI, FASTKD1, FBXL13, FBXO28, FDPS, FGF13, FHIT, FKBP5, FNBP4, FNDC3B, FUCA2, GAB3, GABRG3,
GALNT11, GALNT5, GART, GBE1, GDA, GFPT1, GLMN, GNAQ, GNB1, GNPDA1, GOLGA4, GPC5, GRB10, GSE1, GTF2H1, GTF2I, HBG2, HDAC8, HDGF, HEATR1, HECTD1, HMGA1, HMGCS1, HNRNPD, HNRNPU,
HP1BP3, HSP90AA1, HSP90AB1, HSP90B1, HSPA9, HUWE1, IARS1, IGF2BP1, IGF2BP3, IKZF1, IMMP2L, INO80, IPO7, ITSN2, JAK2, JMJD1C, KANSL1, KAT6A, KAZN, KCMF1, KCNQ5, KIF18B, KIF2A, KLHDC10, KLHL22,
KMT2A, KMT2E, KMT5B, KNL1, KNTC1, KPNB1, KRIT1, LARP4B, LDLR, LEPROT, LIMD1, LIN28B, LIN9, LRIF1, LRP12, LRP8, LRRC41, LTAP1, LUC7L, LYN, LYRM4, MAP3K20, MAP3K5, MAP4, MARCHF3,
MARCHF6, MBNL1, MCAM, MCM4, MCM9, MDN1, MED13, MED15, MEIS2, METTL15, METTL8, MFSD2B, MGA, MKI67, MKLN1, MLEC, MLLT10, MLXIP, MOB3B, MORF4L2, MPHOSPH9, MSI2, MTDH, MTHFD1L, MTREX,
MTX2, MUSK, MYDGF, MYO19, MYO3B, NAA15, NAE1, NALF1, NAP1L1, NBAS, NCOA6, NCOR1, NF1, NFATC3, NFIA, NFX1, NIBAN1, NLRP1, NMU, NPM1, NRF1, NSD1, NSD2, NSRP1, NUCKS1,
NUDT3, NUP160, NUP205, NUP210, NUP214, NUP54, OGDH, OGT, OLA1, OPA3, OXCT1, P2RX1, P4HA1, PA2G4, PBRM1, PCDH9, PCSK6, PDCD11, PDE3B, PDIA3, PDIA6, PDSS1, PEX14, PHC3, PHF14,
PHKB, PIEZO1, PIK3CB, PKN2, PLCB1, PLCD1, PNISR, PNPT1, POLE2, POLR3E, POM121C, PPA1, PPIG, PPIL2, PPM1G, PPP1R9B, PPP2R2A, PPP2R5C, PPP6R3, PRKAR1B, PRKAR2A, PRKDC, PRPF40A, PRRC2C, PSMA1,
PSMD5, PTBP3, PTH2R, PTK2, PTPN2, PTPN7, PTPRA, PTPRB, PTPRC, PUM1, PUM2, PUM3, PUS7, QSER1, RAB27A, RABL6, RAPGEF1, RBBP4, RBL1, RBM39, RBM6, RFX7, RHAG, RHOH, RLF,
RNASE3, RORA, RPTOR, RREB1, RSF1, RSRC1, RYBP, SACK1A, SATB2, SCAF11, SCAF8, SCARB1, SCD, SCFD2, SCLT1, SEC31A, SEL1L3, SEMA4B, SENP6, SETD2, SETD5, SETX, SFXN5, SH2B3, SHLD2,
SLC1A5, SLC20A2, SLC25A21, SLC25A33, SLC35F2, SLC38A1, SLC39A11, SLC7A11, SLMAP, SLTM, SMARCA4, SMARCC1, SMC5, SMIM44, SMURF1, SMYD3, SNRNP40, SON, SOS1, SREBF2, SRP72, SRPK1, SRRM1, SRRM2, SRSF4,
SSR1, ST3GAL3, ST8SIA6, STAG2, STAT5A, STEAP1B, STRBP, STRN3, SUSD1, TAC4, TAF1, TAF15, TAF2, TAF3, TANGO6, TANK, TAOK1, TASOR2, TBL1X, TCF12, TCF25, TENT2, TET1, TFCP2, TFPI,
TFR2, TFRC, TGFBR3, TIAM2, TLK2, TLN1, TMC6, TMEM209, TMEM63A, TNPO2, TNPO3, TNRC18, TP53BP2, TPR, TPX2, TRA2A, TRAP1, TRAPPC10, TRIM24, TRIM56, TRIP12, TRPC4AP, TSEN2, TTC7B, TUBB6,
TXNRD2, UBAP2, UBE2E1, UBE2E3, UBE3A, UBE3C, UBE4B, UBR2, UBR4, UNC13D, UQCRH, URI1, USO1, USP24, USP32, USP34, USP47, VAPA, VKORC1L1, VPS72, WAC, WDR4, WDR59, WRN, WSB1,
WWOX, XIAP, XKR3, XPO1, XPO4, XPO5, YARS1, YES1, YME1L1, YY1AP1, ZC3H7B, ZDHHC14, ZEB2, ZFAND3, ZFPM2, ZFR, ZMYM4, ZMYND8, ZNF106, ZNF451, ZNF518A, ZNF644, ZNF800, ZRANB2

Gene set: K562 BELINOSTAT 1ΜM 24H
